CPC020 A549 6H-westcort-10.0
Homo sapiens, Enrichr library LINCS L1000 Chem Pert

Set type: genes differentially expressed after treatment with a drug or compound
Resource: https://clue.io/

Up-regulated or higher (92):
ABCD3, ABCF2, ACO2, ADA, ADH5, ADRA2B, ADRB3, AFF1, AHCYL2, ARFIP1, ARID4B, ARID5B, ATP2C1, ATP6V0A1, AURKA, BABAM2, BTBD2, BTF3P11, C11orf71, C14orf93, C5, CCDC59, CCKBR, CCL18, CCNB2,
CDC14A, CDH4, DBP, DBT, DCAF6, DNAJC6, DTNB, DYNC1LI2, DYRK1B, EHD2, ELAVL4, EPS15, FBP2, FN1, G6PC2, GLP2R, GNG5, GSTZ1, GYPA, HNF4A, HNRNPH2, HS3ST3A1, IDH3B, IDUA, IGHM,
IL1R2, IL1RN, INVS, KDM4C, KLK3, LAP3, LDB3, LGI1, LRPAP1, MYOZ1, NALF2, NET1, NPAS1, NPRL3, NR4A2, NRP1, NUDT7, OR10J1, PKLR, PLA2G2E, PLXNB2, PPP2R5A, PRCP, PREPL, PSMB10,
PTGDR, PTMA, PTPRJ, REEP4, RELB, RETREG2, RNF34, SDHB, SLC5A6, SMYD3, SOS2, TBC1D1, TERF2IP, TLR5, TRIM13, TRPM3, ZNF451

Down-regulated or lower (70):
DHDDS, PLEKHH3, ABCA6, AQP1, APOC4, RAB11B, TSPAN4, PPP2R5D, FAM234B, GABRP, HTR3A, NTS, IL6ST, FERMT2, ADCK2, DPF2, SH3BP5, PGRMC1, ABCA5, ATP2C1, CTRB2, ESR1, IRX5, APEH, ARHGAP35,
GTF2E2, IGF1R, CDKN1C, AGER, LYRM1, BAZ2A, XBP1, DKK3, CYP3A43, PRR5, ITGA6, BRCA2, CYP4F11, PTPRF, TDRD3, ALX3, ASGR2, BBIP1, NUP98, MIS18A, FAM149B1, KDM6A, ENDOU, APOA1, CLDN7,
JPT2, CASKIN2, DEFB1, COL6A1, DTX2, CASP10, FDFT1, CDHR1, DDX28, PARP2, NPR2, C6orf62, CARMIL1, AKT1, RNH1, RAC2, IFNW1, SNHG20, TCF3, ISL1
